Organism: Mus musculus (genes given as human orthologs)
Source: ChEA3 benchmark signatures
Content: genes that go up after a single transcription factor is knocked out, knocked down or overexpressed (GEO study)

Genes (290):
ATP1A2, PYCR2, H2AC6, CDC23, RNH1, NRAP, LHX3, IFIT3, TST, TFIP11, PDIA6, ECT2, CD70, ZBTB17, SHH, PRSS8, RHOJ, APOC4, DDR1, KIF22, SLC26A2, PRAP1, SLC20A1, TFAP2C, FABP5,
ETV1, YWHAE, MCM3, ST6GAL1, NR3C1, BLM, SEMA3C, RACGAP1, CRCT1, MRPS15, WASF2, TAB3, ITPA, UBE2S, PMPCA, CORO1A, DPP3, ARHGAP5, GADD45B, MSMO1, ZSCAN12, AURKAIP1, ADM, ZDHHC3, HPS4,
SEBOX, PLD3, ATP1A1, TAF15, TNXB, HES3, MTREX, TOP2A, CDK1, CRABP2, EXOC4, IKBKB, GCAT, ICAM5, PRIM1, PRIM2, CSTF3, IL18R1, FRZB, CASP3, CAMSAP1, FCGBP, DDC, BATF3, CTSS,
CLDN4, DBNDD2, CXXC5, RESP18, KCNQ2, MYL9, NDST1, SCX, XRN2, PAM, VIPR1, GREM1, MKI67, GRWD1, ROBO3, EXOC7, SH3PXD2A, APOA4, POLA1, HMGB2, ALCAM, GOSR1, PYGB, COL17A1, CDC6,
ADAM15, PPOX, CEP89, GNB4, PYCR3, GCGR, CRIPTO, CKS2, SEC63, MCM7, PITPNC1, CLPX, TCERG1, IL12RB2, NAT2, NFKBIZ, HCK, CD4, REST, PRC1, CDC45, CXCR5, HBEGF, CNIH4, FNDC7,
ST6GALNAC5, GLYCAM1, MEIS1, PARG, WNT4, PLK4, GMNN, GPX5, COL8A1, GDF5, VPS72, HMGB3, OVGP1, STAT1, DDX52, GCNT1, GALC, ERBB4, HR, ENOPH1, ANXA3, RAB3D, SLC66A3, MSX2, PSAT1,
ALDOC, PACRGL, AQP7, SCAF11, SP1, ARHGAP45, EEF2K, CNTFR, COL4A5, SPINT2, ANLN, CX3CL1, NMRK1, CENPB, DSG2, LGALS3, FEN1, OPRL1, THRAP3, RRAGD, DUSP12, SEZ6L, TSPAN32, ACOT8, CTNND2,
RFX1, P2RY2, CCRL2, TMEM106C, SPHK2, FCHO1, KIFC3, CACNA1S, MAST3, SHMT1, SPDL1, IHH, BMP8A, CNOT3, VARS1, ATG13, METTL1, CCT6A, TPO, MET, KDM5D, HAUS5, CYB561, PROC, FZD1,
PTPN12, VAC14, SLC27A3, MMP11, CDHR5, KLHL24, MIOX, NSMF, TWF2, DNASE1L3, NAV1, CHRNA7, FRRS1, CBL, ETV2, ISG15, SWI5, RAB8B, GSDME, HS3ST3A1, OS9, BEX1, ABCC1, PIK3R2, TMPRSS15,
TNFRSF18, ABCC9, MAZ, CDH16, PCNA, IKBIP, CCN3, KCND3, PRSS58, TMEM115, NOS3, LHX5, BMP2K, HELLS, DDX41, KCNA6, CLDN7, EZH2, LYPD8, GALNT3, BIRC5, CXCR4, BACH1, ADCK1, RPS6KA1,
UNC93B1, RASGRP1, MAP3K11, FDPS, SPART, TNFRSF11B, PARP1, IFIT2, PRG2, MOV10, VAMP1, ELP2, SPR, PIGK, JUNB, COQ7, TULP2, RGS8, BTD, MRPS10, ACY3, CDH13, BHLHE40, PRELID3B, PON3,
RBL1, TGOLN2, KIN, SH3BP5, GJB2, ZMYND8, TACSTD2, BRCA1, HMX1, JMJD8, SOX4, EGFL8, JAG2, SETD4, AURKB

Experiment: HOXA10 KO MOUSE GSE6439 CREEDSID GENE 1535 UP
